# kanamycin-5686

Organism: Homo sapiens
Source: Harmonizome dataset CMAP Signatures of Differentially Expressed Genes for Small Molecules
Set type: small molecule perturbation
Association: gene-small molecule associations by differential expression of gene following small molecule perturbation
Measurement: gene expression by microarray

Increased expression (99):
- CYP4F12 (cytochrome P450 family 4 subfamily F member 12)
- MYT1 (myelin transcription factor 1)
- FCMR (Fc mu receptor)
- MMP3 (matrix metallopeptidase 3)
- TF (transferrin)
- RUNDC3A (RUN domain containing 3A)
- TNFAIP3 (TNF alpha induced protein 3)
- BHMT2 (betaine--homocysteine S-methyltransferase 2)
- HOXA9 (homeobox A9)
- NTNG1 (netrin G1)
- HOXC5 (homeobox C5)
- MYOD1 (myogenic differentiation 1)
- DSCAM (DS cell adhesion molecule)
- MCAM (melanoma cell adhesion molecule)
- HOXB5 (homeobox B5)
- RASSF2 (Ras association domain family member 2)
- SYT12 (synaptotagmin 12)
- CRHR2 (corticotropin releasing hormone receptor 2)
- THBD (thrombomodulin)
- RPL3L (ribosomal protein L3 like)
- ECM2 (extracellular matrix protein 2)
- TAT (tyrosine aminotransferase)
- ASCL1 (achaete-scute family bHLH transcription factor 1)
- CYLD (CYLD lysine 63 deubiquitinase)
- EDA (ectodysplasin A)
- USB1 (U6 snRNA biogenesis phosphodiesterase 1)
- KLHL22 (kelch like family member 22)
- COL17A1 (collagen type XVII alpha 1 chain)
- HROB (homologous recombination factor with OB-fold)
- BCL2A1 (BCL2 related protein A1)
- MYBPC1 (myosin binding protein C1)
- LAPTM5 (lysosomal protein transmembrane 5)
- ZNF646 (zinc finger protein 646)
- GFRA4 (GDNF family receptor alpha 4)
- SCARF1 (scavenger receptor class F member 1)
- FMOD (fibromodulin)
- TENT5C (terminal nucleotidyltransferase 5C)
- MAOB (monoamine oxidase B)
- APOC2 (apolipoprotein C2)
- GPR137 (G protein-coupled receptor 137)
- OR2F2 (olfactory receptor family 2 subfamily F member 2)
- ZZEF1 (zinc finger ZZ-type and EF-hand domain containing 1)
- IL9R (interleukin 9 receptor)
- GADD45G (growth arrest and DNA damage inducible gamma)
- SERPINE1 (serpin family E member 1)
- MED16 (mediator complex subunit 16)
- VAMP1 (vesicle associated membrane protein 1)
- CXXC4 (CXXC finger protein 4)
- SOX11 (SRY-box transcription factor 11)
- FOXN3 (forkhead box N3)
- NFX1 (nuclear transcription factor, X-box binding 1)
- LINC03124 (long independently transcribed non-coding RNA 3124)
- MOGAT2 (monoacylglycerol O-acyltransferase 2)
- SLC1A1 (solute carrier family 1 member 1)
- NEUROD4 (neuronal differentiation 4)
- KANSL1L (KAT8 regulatory NSL complex subunit 1 like)
- SSX3 (SSX family member 3)
- AEBP1 (AE binding protein 1)
- AJAP1 (adherens junctions associated protein 1)
- SLC11A1 (solute carrier family 11 member 1)
- ANGEL2 (angel homolog 2)
- PEX6 (peroxisomal biogenesis factor 6)
- MXRA8 (matrix remodeling associated 8)
- MS4A1 (membrane spanning 4-domains A1)
- SIT1 (signaling threshold regulating transmembrane adaptor 1)
- APAF1 (apoptotic peptidase activating factor 1)
- POU6F1 (POU class 6 homeobox 1)
- TRANK1 (tetratricopeptide repeat and ankyrin repeat containing 1)
- TLE2 (TLE family member 2, transcriptional corepressor)
- ZC3H7B (zinc finger CCCH-type containing 7B)
- IBA57 (iron-sulfur cluster assembly factor IBA57)
- ZNF79 (zinc finger protein 79)
- ADAMTSL4 (ADAMTS like 4)
- OR7A10 (olfactory receptor family 7 subfamily A member 10)
- AQP3 (aquaporin 3 (Gill blood group))
- MED25 (mediator complex subunit 25)
- CDH11 (cadherin 11)
- MEG3 (maternally expressed 3)
- TAF6L (TATA-box binding protein associated factor 6 like)
- GOLGA8A (golgin A8 family member A)
- HBZ (hemoglobin subunit zeta)
- FSHB (follicle stimulating hormone subunit beta)
- LRP1 (LDL receptor related protein 1)
- ADAM8 (ADAM metallopeptidase domain 8)
- AP1S1 (adaptor related protein complex 1 subunit sigma 1)
- CSTF2T (cleavage stimulation factor subunit 2 tau variant)
- SIPA1 (signal-induced proliferation-associated 1)
- COL14A1 (collagen type XIV alpha 1 chain)
- PHAF1 (phagophore assembly factor 1)
- PTPRB (protein tyrosine phosphatase receptor type B)
- KIF25 (kinesin family member 25)
- INPP4A (inositol polyphosphate-4-phosphatase type I A)
- TULP2 (TUB like protein 2)
- NDOR1 (NADPH dependent diflavin oxidoreductase 1)
- SP100 (SP100 nuclear body protein)
- STS (steroid sulfatase)
- ST6GALNAC5 (ST6 N-acetylgalactosaminide alpha-2,6-sialyltransferase 5)
- HAAO (3-hydroxyanthranilate 3,4-dioxygenase)
- COL1A1 (collagen type I alpha 1 chain)

Decreased expression (98):
- ABCC2 (ATP binding cassette subfamily C member 2)
- ABHD4 (abhydrolase domain containing 4, N-acyl phospholipase B)
- ADGRE5 (adhesion G protein-coupled receptor E5)
- AFAP1 (actin filament associated protein 1)
- ANKRD36 (ankyrin repeat domain 36)
- ARHGDIB (Rho GDP dissociation inhibitor beta)
- ARMC6 (armadillo repeat containing 6)
- B4GALT2 (beta-1,4-galactosyltransferase 2)
- BAG4 (BAG cochaperone 4)
- BMAL2 (basic helix-loop-helix ARNT like 2)
- BST2 (bone marrow stromal cell antigen 2)
- CALCOCO1 (calcium binding and coiled-coil domain 1)
- CAPG (capping actin protein, gelsolin like)
- CDHR2 (cadherin related family member 2)
- CDK3 (cyclin dependent kinase 3)
- CGA (glycoprotein hormones, alpha polypeptide)
- CHKB (choline kinase beta)
- CHMP6 (charged multivesicular body protein 6)
- CHST10 (carbohydrate sulfotransferase 10)
- CLASRP (CLK4 associating serine/arginine rich protein)
- CLCF1 (cardiotrophin like cytokine factor 1)
- CLK1 (CDC like kinase 1)
- CWF19L1 (CWF19 like cell cycle control factor 1)
- DGAT1 (diacylglycerol O-acyltransferase 1)
- EFNA3 (ephrin A3)
- ENTPD7 (ectonucleoside triphosphate diphosphohydrolase 7)
- ERCC6 (ERCC excision repair 6, chromatin remodeling factor)
- FAAP24 (FA core complex associated protein 24)
- FAM186A (family with sequence similarity 186 member A)
- FBXW7 (F-box and WD repeat domain containing 7)
- FSTL3 (follistatin like 3)
- GDAP1 (ganglioside induced differentiation associated protein 1)
- GLI3 (GLI family zinc finger 3)
- GPR3 (G protein-coupled receptor 3)
- HCFC1 (host cell factor C1)
- HERC5 (HECT and RLD domain containing E3 ubiquitin protein ligase 5)
- HPS6 (HPS6 biogenesis of lysosomal organelles complex 2 subunit 3)
- HTR1E (5-hydroxytryptamine receptor 1E)
- KCNF1 (potassium voltage-gated channel modifier subfamily F member 1)
- KCNMB3 (potassium calcium-activated channel subfamily M regulatory beta subunit 3)
- KIAA0319L (KIAA0319 like)
- KLF3 (KLF transcription factor 3)
- LAIR2 (leukocyte associated immunoglobulin like receptor 2)
- LRRC61 (leucine rich repeat containing 61)
- LRRC8E (leucine rich repeat containing 8 VRAC subunit E)
- LSM14B (LSM family member 14B)
- MDM4 (MDM4 regulator of p53)
- MICAL3 (microtubule associated monooxygenase, calponin and LIM domain containing 3)
- MITF (melanocyte inducing transcription factor)
- MTNAP1 (mitochondrial nucleoid associated protein 1)
- NALF1 (NALCN channel auxiliary factor 1)
- NSD1 (nuclear receptor binding SET domain protein 1)
- NT5DC3 (5'-nucleotidase domain containing 3)
- PADI1 (peptidyl arginine deiminase 1)
- PCOTH (prostate and testis expressed opposite C1QTNF9B and MIPEP)
- PDE6C (phosphodiesterase 6C)
- PDE8B (phosphodiesterase 8B)
- PIGN (phosphatidylinositol glycan anchor biosynthesis class N)
- PLCXD1 (phosphatidylinositol specific phospholipase C X domain containing 1)
- POLR1HASP (POLR1H antisense, pseudogene)
- PPP1R26 (protein phosphatase 1 regulatory subunit 26)
- PRRG4 (proline rich and Gla domain 4)
- PTPN14 (protein tyrosine phosphatase non-receptor type 14)
- RCAN3 (regulator of calcineurin 3)
- REM1 (RRAD and GEM like GTPase 1)
- RGP1 (RGP1 partner of RAB6A GEF complex)
- RIGI (RNA sensor RIG-I)
- RNF125 (ring finger protein 125)
- RNF2 (ring finger protein 2)
- RPL13P5 (ribosomal protein L13 pseudogene 5)
- RPS6KA1 (ribosomal protein S6 kinase A1)
- RUNDC3B (RUN domain containing 3B)
- RUSC2 (RUN and SH3 domain containing 2)
- S100A9 (S100 calcium binding protein A9)
- SDC3 (syndecan 3)
- SIRT6 (sirtuin 6)
- SLC12A9 (solute carrier family 12 member 9)
- SLC8B1 (solute carrier family 8 member B1)
- SPINK5 (serine peptidase inhibitor Kazal type 5)
- SYBU (syntabulin)
- TCTA (T cell leukemia translocation altered)
- TMEM254 (transmembrane protein 254)
- TMEM62 (transmembrane protein 62)
- TRNAU1AP (tRNA selenocysteine 1 associated protein 1)
- TRPC4AP (transient receptor potential cation channel subfamily C member 4 associated protein)
- TRPM4 (transient receptor potential cation channel subfamily M member 4)
- TUBA3D (tubulin alpha 3d)
- UBTD1 (ubiquitin domain containing 1)
- VPS50 (VPS50 subunit of EARP/GARPII complex)
- ZBTB48 (zinc finger and BTB domain containing 48)
- ZDHHC14 (zDHHC palmitoyltransferase 14)
- ZNF227 (zinc finger protein 227)
- ZNF286A (zinc finger protein 286A)
- ZNF324 (zinc finger protein 324)
- ZNF571 (zinc finger protein 571)
- ZNF747 (zinc finger protein 747)
- ZNF804A (zinc finger protein 804A)
- ZNF862 (zinc finger protein 862)
